Pathway: Hypoxia
Organism: Homo sapiens
Source: PROGENy, top 500 responsive genes
Method: consensus signature learned from many pathway perturbation experiments; genes are ordered by significance

Genes that rise when the pathway is active (232):
- FAM162A: weight 8.34
- NDRG1: weight 22.09
- ENO2: weight 14.33
- PDK1: weight 13.12
- ANKRD37: weight 8.48
- BNIP3L: weight 14.12
- ANKZF1: weight 7.36
- KDM3A: weight 10.85
- INSIG2 (insulin induced gene 2): weight 13.56
- POFUT4: weight 11.17
- EGLN1: weight 9.59
- GBE1: weight 9.71
- PFKFB4: weight 8.94
- PGK1: weight 9.99
- HILPDA (hypoxia inducible lipid droplet associated): weight 16.71
- PLOD2: weight 13.60
- RLF: weight 7.07
- ALDOC: weight 13.16
- ERO1A: weight 9.70
- ALDOA: weight 7.65
- BNIP3: weight 19.42
- GPI: weight 8.55
- PLOD1: weight 6.61
- SLC2A1: weight 8.68
- KDM4B: weight 3.65
- ZNF395 (zinc finger protein 395): weight 8.06
- P4HA1: weight 11.07
- PPFIA4: weight 10.84
- EGLN3: weight 11.66
- VLDLR: weight 10.27
- VEGFA: weight 10.61
- EFNA3: weight 4.21
- PFKFB3: weight 14.55
- MXI1: weight 10.86
- WDR45B: weight 4.50
- WSB1: weight 7.02
- LDHA: weight 7.65
- AK4: weight 9.69
- NCKIPSD: weight 2.34
- PGM1: weight 7.89
- SLC25A36: weight 5.33
- YEATS2: weight 5.35
- ANGPTL4: weight 12.64
- TMEM45A: weight 17.88
- NGLY1: weight 3.50
- VKORC1: weight 5.42
- SEC61G (SEC61 translocon subunit gamma): weight 4.74
- ENO1 (enolase 1): weight 6.10
- C8orf58: weight 3.11
- CFAP96: weight 6.05
- MAPK7: weight 2.63
- PDK3: weight 4.40
- CA9: weight 13.96
- ZNF292: weight 6.02
- GAPDH: weight 5.05
- PFKP: weight 9.23
- NRN1: weight 6.73
- SPAG4 (sperm associated antigen 4): weight 10.21
- RIOK3: weight 3.73
- P4HA2: weight 6.28
- ARLN: weight 7.44
- ZNF160: weight 2.71
- WDR54: weight 5.70
- MPI: weight 3.50
- CLK3: weight 3.56
- PFKL: weight 3.54
- ADM: weight 17.83
- NOL3: weight 3.94
- DARS1: weight 3.67
- PKM: weight 4.75
- PGAM1: weight 6.38
- RAB20: weight 4.26
- SAP30: weight 2.91
- LOX: weight 7.46
- RBPJ: weight 3.85
- CRKL: weight 2.55
- NARF: weight 4.10
- FBXO42 (F-box protein 42): weight 2.26
- RORA: weight 4.51
- GYS1: weight 4.92
- RNF24: weight 3.85
- ZNF654: weight 4.29
- PRSS53: weight 1.97
- FAM13A: weight 5.09
- PPP2R5B: weight 3.48
- PAM: weight 6.26
- ZBTB25: weight 3.42
- CCNG2: weight 7.33
- LOXL2: weight 4.61
- KDM4C (lysine demethylase 4C): weight 2.26
- BCKDK: weight 2.65
- TBC1D9B: weight 2.72
- TPI1: weight 3.76
- STC2: weight 8.04
- SLC35E1: weight 2.80
- CNOT8: weight 3.33
- HK1: weight 4.58
- PLEKHA2: weight 4.19
- RIMKLA: weight 3.61
- RSBN1 (round spermatid basic protein 1): weight 4.30
- BEND5: weight 4.45
- RAB11FIP5: weight 2.43
- MAP2K1: weight 3.83
- XPNPEP1 (X-prolyl aminopeptidase 1): weight 2.41
- GOLGA8A: weight 3.99
- DDX41: weight 3.92
- FEM1C: weight 3.70
- BCKDHA: weight 4.12
- PPP1R13L (protein phosphatase 1 regulatory subunit 13 like): weight 3.81
- ITPR1 (inositol 1,4,5-trisphosphate receptor type 1): weight 4.20
- MNMIP1: weight 2.32
- SYDE1: weight 2.28
- MIF: weight 5.76
- RRAGD (Ras related GTP binding D): weight 4.93
- RNASET2: weight 2.27
- GPR146 (G protein-coupled receptor 146): weight 5.56
- JMJD6: weight 3.08
- DYNC2I1: weight 1.71
- CXCR4: weight 6.92
- PPP1R3B: weight 3.79
- ANG (angiogenin): weight 6.91
- GUK1: weight 1.96
- ALKBH5: weight 2.13
- RNASE4: weight 8.33
- LDHC (lactate dehydrogenase C): weight 1.70
- S100A10: weight 4.55
- ARFGEF3: weight 3.33
- ARID3A: weight 2.20
- PIGA: weight 4.08
- SFXN3: weight 4.00
- RASSF7: weight 2.06
- KDM5B: weight 3.03
- SLC2A3: weight 8.08
- DPCD: weight 3.43
- UBE2O: weight 1.66
- CEP250: weight 1.56
- NFIL3: weight 7.83
- PPP1R3C: weight 5.75
- SMAP1: weight 2.84
- LNPK: weight 4.21
- DPYSL4: weight 2.54
- KCTD11: weight 6.44
- BHLHE41: weight 4.44
- SERTAD2: weight 3.88
- CLK1: weight 5.26
- ZMYM2: weight 1.94
- SMYD2: weight 1.94
- EFEMP2: weight 3.83
- RNMT: weight 2.99
- TMSB10: weight 3.68
- PLXNA3: weight 1.91
- HK2: weight 5.52
- ITGA5: weight 5.85
- PPME1: weight 2.76
- FGF11: weight 2.39
- SLC6A8: weight 4.52
- CSRP2: weight 4.27
- PLIN2: weight 2.88
- FKBP15: weight 1.35
- LRP1: weight 2.60
- OBSL1: weight 1.79
- COXFA4L2: weight 3.05
- NDNF: weight 2.94
- MIMS1: weight 4.02
- HDHD5 (haloacid dehalogenase like hydrolase domain containing 5): weight 3.24
- PNRC1 (proline rich nuclear receptor coactivator 1): weight 7.82
- TENT4A: weight 3.78
- KISS1R: weight 5.31
- ARRDC3: weight 7.51
- INHA (inhibin subunit alpha): weight 2.44
- EEF1AKMT3: weight 3.12
- LGALS1: weight 4.12
- IPMK: weight 2.35
- JAM2: weight 2.48
- SEMA4B: weight 6.05
- LRP2BP: weight 1.47
- CIART: weight 3.43
- COL6A2: weight 2.00
- IGFBP3: weight 11.26
- PIAS2: weight 2.08
- SERGEF: weight 1.44
- RYBP: weight 3.01
- TNIP1: weight 4.58
- UPK1A: weight 2.67
- SCAND2P: weight 1.15
- QSOX1: weight 3.02
- TMEM74B: weight 1.86
- BBX: weight 2.48
- OGA (O-GlcNAcase): weight 2.30
- FLNB (filamin B): weight 3.81
- DIPK2A: weight 2.40
- TPD52: weight 2.56
- PRKAA2: weight 2.36
- SNAPC3 (small nuclear RNA activating complex polypeptide 3): weight 1.85
- ING1 (inhibitor of growth family member 1): weight 2.04
- CRABP2: weight 3.86
- UNC119 (unc-119 lipid binding chaperone): weight 2.05
- MOB3A: weight 2.59
- FOSL2: weight 3.85
- PRELID2: weight 2.79
- NPEPPS: weight 2.97
- KDM7A (lysine demethylase 7A): weight 5.32
- BTG1: weight 5.26
- CDK19: weight 2.44
- STC1: weight 8.29
- PLAGL1: weight 3.26
- KLF7: weight 3.73
- SLC75A1: weight 2.16
- PHF21A (PHD finger protein 21A): weight 2.79
- TET1: weight 3.72
- CABIN1: weight 1.33
- SNTA1: weight 1.72
- P4HB: weight 2.36
- LGALS8: weight 2.05
- MZF1: weight 1.20
- HDAC3: weight 1.61
- RNF113A: weight 3.24
- SAMTOR: weight 4.58
- NBAS: weight 1.34
- PNMA2: weight 1.75
- NUP58: weight 2.97
- RRAGA: weight 2.56
- MTFP1: weight 3.73
- B3GNT4: weight 1.43
- MKNK2: weight 3.54
- OXSR1: weight 2.05
- LONP1: weight 2.95
- EHD2: weight 1.99
- SLC6A6: weight 2.54
- ARHGAP45: weight 1.58
- KIAA2013 (KIAA2013): weight 1.43
- SEC24A: weight 2.77

Genes that fall when the pathway is active (268):
- POP4: weight -2.31
- ZMPSTE24: weight -4.39
- TMX2 (thioredoxin related transmembrane protein 2): weight -3.70
- FLAD1: weight -3.29
- QRSL1: weight -2.25
- DOLK: weight -3.46
- SNAPC5: weight -2.27
- AIFM1: weight -3.51
- PSME3 (proteasome activator subunit 3): weight -4.26
- TACO1: weight -1.93
- RIOX1: weight -3.72
- CIAPIN1: weight -2.00
- POP1: weight -3.93
- MRPS7: weight -3.16
- TMEM126B: weight -2.52
- PSMC2: weight -2.64
- DDX28: weight -1.74
- SLC5A6: weight -3.70
- APTX: weight -1.61
- MRPL15: weight -3.93
- ADAT1: weight -3.34
- MRPL46: weight -2.92
- TOR3A (torsin family 3 member A): weight -3.49
- CDC123: weight -3.06
- RPL26L1: weight -2.68
- LARS2: weight -2.47
- THTPA: weight -2.36
- POP5 (POP5 ribonuclease P/MRP subunit): weight -3.91
- PSMC5: weight -2.80
- SLC25A20: weight -2.62
- POLR3B: weight -2.07
- COA7: weight -4.15
- GOT2: weight -2.86
- EXOG: weight -1.49
- TOR1A: weight -1.77
- NDUFS1: weight -2.04
- GPATCH4: weight -2.15
- LYRM2: weight -1.89
- MRPL4: weight -2.97
- TSN: weight -2.33
- MRPS16: weight -2.48
- ABHD11: weight -2.07
- NDUFAF1: weight -2.80
- NOC4L: weight -2.24
- FTSJ3: weight -2.48
- TYW2: weight -2.49
- MAIP1: weight -2.43
- NOL9 (nucleolar protein 9): weight -2.31
- DPAGT1 (dolichyl-phosphate N-acetylglucosaminephosphotransferase 1): weight -2.69
- ANAPC13: weight -1.96
- DFFA: weight -2.04
- EIF2B1: weight -2.24
- RNASEH1: weight -2.72
- DCTN5: weight -1.60
- OGFOD1: weight -2.63
- DHX35: weight -1.63
- WDR73: weight -2.47
- IDH3A: weight -3.05
- WDR77: weight -3.79
- DDX19A: weight -1.80
- PRMT3: weight -4.06
- FH: weight -2.53
- MRPS28: weight -2.79
- AIMP2: weight -2.61
- MRPL58 (mitochondrial ribosomal protein L58): weight -2.88
- COA3: weight -1.80
- TRAPPC13: weight -2.01
- SPRTN: weight -3.34
- CYREN: weight -2.25
- BCS1L: weight -2.57
- MRPL20: weight -1.78
- SNRPC: weight -2.16
- TRAPPC3: weight -1.63
- TMEM33: weight -2.76
- POLDIP2: weight -1.91
- SNX19: weight -1.28
- TIMM22: weight -1.98
- TTC1: weight -1.68
- RAE1: weight -1.42
- TMEM138: weight -4.44
- DIMT1: weight -2.44
- RPUSD2: weight -2.22
- ANAPC7: weight -2.99
- WDR5B: weight -3.11
- PSMD1: weight -3.22
- C12orf43: weight -2.32
- APEH: weight -2.16
- COPS5: weight -1.88
- METTL13: weight -2.36
- RRS1: weight -5.21
- NIPA2: weight -2.45
- MRPL18: weight -2.73
- MAPKAP1: weight -1.94
- CSTF2T: weight -2.53
- PNPO: weight -2.91
- SLC25A12: weight -2.42
- POLR2G: weight -2.36
- IDE (insulin degrading enzyme): weight -2.38
- FDX1: weight -1.89
- POLR3K: weight -3.59
- MRPL35 (mitochondrial ribosomal protein L35): weight -2.40
- CCT3: weight -3.31
- FSAF1: weight -3.07
- GCDH: weight -1.96
- FASTKD3: weight -3.13
- ZNF174: weight -1.42
- C8orf33: weight -2.57
- TEX261: weight -1.70
- GYG1 (glycogenin 1): weight -3.06
- AURKAIP1: weight -1.53
- TIMM8B: weight -2.54
- ZNF689: weight -2.40
- PPP2R1B: weight -1.50
- ATP5MC3: weight -2.03
- C9orf78: weight -1.71
- NDUFB2: weight -1.80
- UQCR10: weight -2.05
- ORC5 (origin recognition complex subunit 5): weight -2.34
- ITPA: weight -2.19
- SLC25A44: weight -2.34
- TOE1: weight -2.81
- PITPNA: weight -1.92
- EMC8: weight -2.60
- HMBS: weight -2.79
- RIOX2: weight -2.68
- GEMIN6: weight -2.15
- GPN1: weight -1.64
- TXNDC9: weight -2.30
- THAP7: weight -1.83
- CBX6: weight -2.55
- EIF2B3: weight -3.06
- ATR: weight -2.21
- TRNT1: weight -2.67
- SLC35B1: weight -2.61
- SPRYD4 (SPRY domain containing 4): weight -2.17
- MRPL40: weight -2.10
- MKKS: weight -2.64
- LSM1 (LSM1 homolog, mRNA degradation associated): weight -1.67
- LRRC8D: weight -2.87
- PSMA5: weight -2.89
- ATP5F1B: weight -2.38
- HGH1: weight -1.93
- POLR2K: weight -2.26
- MRPS11: weight -1.69
- HSPA4: weight -2.72
- DHX29: weight -2.06
- YTHDF2: weight -2.15
- PSMG1: weight -3.91
- UMPS: weight -2.15
- DUS1L: weight -2.15
- ARFGAP2: weight -1.48
- COMMD8 (COMM domain containing 8): weight -2.47
- BLMH: weight -2.41
- FASTKD2: weight -1.75
- DTD2: weight -3.47
- MPV17L2: weight -2.94
- PSMD5: weight -1.21
- WDR46 (WD repeat domain 46): weight -2.39
- POMGNT1: weight -1.31
- ATG3: weight -1.72
- HTATSF1: weight -1.85
- FOXRED2: weight -1.76
- MRPL13: weight -2.15
- CDK12: weight -1.27
- SCO1: weight -2.81
- HSPH1: weight -4.38
- MRPL12 (mitochondrial ribosomal protein L12): weight -2.49
- METTL8: weight -2.06
- TYW1: weight -1.81
- ZNF142: weight -1.24
- GPS1: weight -2.03
- SLC61A1: weight -2.55
- GFM1: weight -1.76
- UROD: weight -1.65
- NUDT9: weight -1.73
- NOL11: weight -3.41
- CSTF2: weight -2.55
- ERCC8: weight -1.41
- API5: weight -1.84
- USP14: weight -1.83
- ATP5MC1 (ATP synthase membrane subunit c locus 1): weight -3.30
- PYCR3 (pyrroline-5-carboxylate reductase 3): weight -2.56
- EIF2B4: weight -1.65
- RBM45: weight -1.40
- UTP20: weight -3.17
- EXOSC4 (exosome component 4): weight -2.61
- PREB: weight -2.01
- DLD: weight -2.21
- SDAD1: weight -2.39
- TMEM70: weight -1.95
- PRKAB1: weight -1.90
- ALG6: weight -2.64
- DDX1: weight -2.12
- TRIM26: weight -2.38
- ASNSD1: weight -2.33
- PARK7: weight -2.08
- DDX56: weight -1.98
- LSG1 (large 60S subunit nuclear export GTPase 1): weight -2.65
- HSD17B10: weight -2.66
- SPECC1L: weight -1.77
- HIKESHI (heat shock protein nuclear import factor hikeshi): weight -1.83
- NSMCE4A: weight -2.02
- DDX52: weight -1.58
- UBIAD1: weight -1.78
- ETF1: weight -2.92
- TRIM44: weight -1.40
- ATP5F1A: weight -1.46
- TRMT5 (tRNA methyltransferase 5): weight -2.10
- SIGMAR1: weight -3.01
- SEPHS2: weight -2.52
- SLC25A17: weight -1.53
- SRP19: weight -2.49
- EMG1: weight -3.72
- ERH: weight -2.48
- OXLD1: weight -1.94
- UTP3: weight -2.64
- COASY: weight -1.75
- CCT6A: weight -3.00
- SUOX: weight -2.58
- TIMM10: weight -3.19
- SCLY: weight -2.02
- PSMC1: weight -2.10
- DHX57: weight -1.22
- SETMAR: weight -1.38
- UBE2L3: weight -1.48
- LARP4: weight -2.63
- MTERF1: weight -1.84
- SAR1B: weight -2.22
- PDCD2: weight -1.35
- TMEM177: weight -2.22
- MRM2 (mitochondrial rRNA methyltransferase 2): weight -2.75
- TMEM9B: weight -1.84
- AKIP1 (A-kinase interacting protein 1): weight -1.68
- MRPL57: weight -1.43
- RMDN3: weight -1.58
- PSMB6: weight -2.51
- AREL1: weight -1.27
- TSEN2: weight -2.13
- GON7: weight -3.12
- TIMM8A: weight -1.90
- LARP1 (La ribonucleoprotein 1, translational regulator): weight -1.75
- CCDC137: weight -2.59
- USP39: weight -1.90
- VCP: weight -2.25
- RUVBL1: weight -3.55
- PSMD12: weight -2.82
- SLC35F6: weight -1.42
- MRPL9 (mitochondrial ribosomal protein L9): weight -1.93
- ZCCHC10: weight -1.90
- ABCF2: weight -1.78
- HDDC2 (HD domain containing 2): weight -1.68
- JMJD4: weight -1.34
- MRPL24: weight -2.48
- MGAT2: weight -1.86
- CEP41: weight -1.01
- ANXA7: weight -2.13
- CCT5: weight -3.15
- POGLUT1: weight -2.64
- NDUFS3: weight -2.04
- NDUFAF4: weight -3.58
- XRCC5: weight -1.73
- CHAC2: weight -5.42
- CAMKMT: weight -1.39
- ENOX2: weight -0.97
- DHRS11: weight -2.46
- GUF1: weight -2.22
- SNX17: weight -1.79
- RFK: weight -2.76
